Perturbed factor: HOXC6 (DataSet_01_333)
Species: Homo sapiens
Database: KnockTF
Method: differential expression after knockdown or knockout of a transcription factor or cofactor; direction is not given

Most changed genes, in the source's order (500):
RFPL1S, MYL9, MS4A4A, KCND2, LUM, ANKRD36BP2, APOBEC3F, GIMAP6, HTR2B, APOF, MCF2L2, PPBP, FAM135A, LRP1B, ANGPTL7, PHACTR1, HOPX, OGN, POMC, L1TD1, ARL14, CX3CR1, SCNN1G, GBP1, MTNR1A,
SENP7, OR1F2P, HDAC9, S100G, NHLH1, SLC5A2, CFAP68, RALGPS2, CCDC69, FHL5, HHLA2, SST, ABI3BP, FRK, KRT15, DUOX2, COL9A3, BTC, KLRF1, ZNF135, KRTAP1-3, COL16A1, PER3, IFI44L, UGT2B17,
GRAP, ETV2, B3GALT2, TAAR3P, LRRC31, HSPB7, EPCIP, CRTAM, CASQ2, SCG2, EPHX3, POU1F1, FRMPD4, NAALAD2, LOC1720, H3C1, ST8SIA4, CRYGD, CRYGA, RFX4, HOXC6, CEL, CYBA, HCG26, DEFB1,
TSPAN8, THBS2, CDK18, KRT23, PLEKHM2, OR7A5, ERO1B, SMPX, QPCTL, SPICE1, AGTR2, GAB2, ZNF345, HCG18, TNF, CA8, SOX18, CRISPLD2, AKR1C3, PCOLCE, AKR1C1, CDH22, SLC38A3, CFH, GEM,
TRIM9, SUV39H2, TLX3, ASCL3, ENTPD7, GNE, DNAJC28, MACF1, IPCEF1, MATN4, CHRM2, HOXA7, CLIP4, RAB38, ONECUT1, GATA4, MDM4, CA10, NOTCH2NLA, OR2H1, STEAP4, CCDC81, ABCB9, ZCWPW1, KRT12,
A2M, KIAA0408, FBXO22, PLSCR2, C1orf56, ZNF276, KCNJ4, CDH12, SLC14A1, MATN3, ZNF682, CDKN2A-AS1, HNRNPM, PLTP, ABCA6, MLC1, G6PC1, OLFM4, ALX4, EFNB1, OPRD1, CTSG, IRS1, NFASC, S100A5,
CYP2U1, CEACAM8, ADGRL4, SEC14L3, LXN, LAG3, GREM1, SLC19A1, H3-4, RECQL4, H1-5, CCDC70, GASK1B, EXOSC1, MYF5, CYP27A1, DEFA6, MS4A12, ANXA10, SCRT1, MMP20, APOA4, E2F6, MAST1, RAVER2,
PDE6C, CERT1, TNIP3, LTB, ZNF516, LOC100130331, LRRC2, ANKRD7, NPPB, MAP3K1, GNGT1, LGALS9, BAGE, TCF21, GPR171, EMCN, SLC6A20, PLIN1, ALLC, HSD17B2, ZNF667, IGFBP6, CIDEA, NRXN2, TRHDE,
ACAP1, VIL1, BEAN1, SLC2A10, SLC2A2, SCN9A, ODF2, CWH43, CNIH3, ZNF492, H4C11, CNN3, SCARF1, CYP20A1, KRT75, DMRT1, SCG3, LRP2BP, TONSL, CNTNAP1, CXCR2, CD1C, PAK3, CEND1, NOS3,
CBFA2T3, CP, GNMT, SIRPB1, MYBPC2, SYCP2, WNT4, NR1H4, KCNA2, SI, PPIL6, NOX4, PRKG2, AKAP5, SCIN, PRF1, MCOLN1, ITGA9, PDZRN3, PLXNA2, FOXO4, BCO1, TANC2, SLC34A1, TNNC2,
VSIG4, INSL5, STAP1, IL5, PPY2P, FNDC11, KCNA5, SPTLC3, MED24, MT4, TARBP1, IL11RA, GNRH2, POU6F2, PCTP, RIN2, SPTA1, DDX4, HCG4, NRAS, ZNF549, AOAH, TAC1, CDH9, CALHM2,
LRCH1, CACNA1E, MC5R, TP73, DDR2, CRP, GPR173, FAM13C, POU3F2, ISL1, GP9, ZEB2, FGF16, ROBO1, B9D2, LRRTM4, C1QTNF1, FAM169A, SMYD5, SLC16A4, GPR143, GABPA, KIRREL1, GYPC, SMPDL3B,
KRT13, ERC2, EFCAB6, EXOC3, RGS9, RIMBP2, DDX31, SPINT3, C5AR1, ATP2A3, IFITM1, HOXC5, NAV3, ECM2, PARP11, FBXO40, GALK1, TRDN, ITGA4, EVPL, PRSS53, SCN3A, ANKRD6, NT5E, SCN7A,
CRABP1, POU2F2, OLAH, UPP1, RASL10A, RELN, ARHGAP22, UNC93A, OR2F1, GNB3, IL3, CALML5, MOGAT2, SEMA3E, ORM1, P2RX5, IHH, PRR5L, HS3ST3A1, LY86, TEK, S100A9, TMEM209, FABP6, NRTN,
KIAA0319, ZIC1, ABCA5, EXOC6B, CLDN17, MMP10, PDK4, SATB1, TRPM1, AANAT, PURG, HAS2, TNS2, STMN2, MPZ, HCP5, TCAP, CMKLR2, TESC, CD40LG, ITGA3, PRMT7, TDG, CAMK1D, CHKB,
MFHAS1, FAM149B1, SLC44A1, NTN3, PAQR5, GPR3, LAMP3, PRG2, ZNF750, CCDC198, STK10, RAD54L, SLC9A1, DIO3, GPRC5B, NUDT1, PCSK5, KMO, IL5RA, MMRN1, GZMH, DNMT3A, AHSA2P, EREG, CCDC106,
TSSK1B, SPI1, DPPA4, STAR, AQP4, TNFRSF25, H4C1, SNX24, HAND2, STON1, MAP3K6, DAZAP2, IL11, HHAT, PDZD2, TBCEL, CFAP69, ALDH1A1, RUFY2, CENPO, SLC35F5, MICAL3, SHANK1, S100A12, FAM131B,
PSG11, NIPA2, TIGD6, PIK3C2B, HRC, TIE1, ANKRD11, BCL7C, HCRTR1, KRT16, UMOD, LRRC37BP1, TRPV4, TREML2, PPP1R2C, H4C9, CHST12, PEX5L, ACTL7B, IL12RB2, CLDN6, POU5F1P3, TRPV6, AICDA, RND3,
LY75, CACNA2D1, SERPINA10, RIT2, LINC01558, BTF3P11, RENBP, RGS13, CXCL1, IFT140, PCDH8, PRKCE, BFSP1, AVPR1B, PRDM14, PLXND1, FGA, ELOA2, BEST1, GDF15, ASCL2, SLC68A1, F10, GLRA2, L2HGDH,
RHOH, AQP2, MS4A3, C8G, PLEKHA4, AIRE, CCL20, FHOD3, DCAF4, NPY1R, CBR4, RARRES1, ANKRD34C, SREK1IP1, FHIT, CLXN, KPNA5, ZNF701, LILRA1, ENTREP2, CLSPN, SORCS3, GRP, KIF16B, SYCE1L
